Organism: Homo sapiens
Source: Harmonizome dataset LINCS L1000 CMAP Chemical Perturbation Consensus Signatures
Set type: small molecule perturbation
Association: gene-small molecule associations by differential expression of gene following small molecule perturbation
Measurement: gene expression by L1000 assay

Increased expression (225):
CIAO3, LINC00939, CADM4, BCKDK, ZDHHC8BP, CAMK4, ZNF471, GAS2L1, PTPRF, LCT, ANKH, GNG4, KLHDC8A, CHKB, TP53AIP1, MAP3K7CL, TM4SF20, IL17RC, TCP10L3, COL4A2, SMR3B, RRP7A, PDC, FPGS, KLF3-AS1,
RBFOX2, ODAM, FHOD1, GLP2R, MCAT, ZNF112, HTR7P1, ARNT2, FOXD2, USP27X, PAGE1, LILRP2, E4F1, ADAM22, AFAP1, CCR3, GALT, ZEB1, POGLUT1, EN1, NSUN5P1, ZNF266, CACNA2D1, MTRF1L, HEMK2,
CDH17, CFTR, KLHL23, MICALL2, CACNG1, ZNF573, HEXA-AS1, ANKRD40CL, SSBP2, ASCL2, GRTP1, ADGRB2, NONO, SEC14L1P1, SYCP2, BRINP3, CFP, TRIM3, HTR1D, HSD3B1, POU3F2, ANTKMT, CD1E, ARHGEF10L, SCO2,
GRAP2, TFAP2B, RUNX2, CABP2, HS3ST3B1, PHKA1, STX2, SH3TC1, TAB1, ARSJ, GEMIN4, TMEM177, KCNIP1, SETMAR, TUBAL3, PXDN, F12, SCARB2, GNMT, TLE2, KRT36, ANGPT2, FAT1, FASTKD1, PLP2,
SPI1, TRABD, RTCB, CRIP1, BACE2, INSL6, IFT56, ITGA5, ETAA1, PAFAH2, ANAPC2, PLXNB2, MAB21L1, COASY, PIDD1, KPTN, CD1D, FOXD1, BMP1, MAP3K6, MRPS14, ANKEF1, SLC22A3, TUBG2, EXOSC4,
MAP3K11, TBX1, AGFG2, GNA12, USH2A, PTPN21, SYNJ2BP, SGSM2, RBM28, PPM1F, YJU2B, LMO1, WNT1, ARF3, LCAT, ACOT11, RPS6KA6, CERK, NAP1L4, TRIM46, SEC14L4, PRKCA, IFT38, DGKA, LOC155060,
ZAP70, SMG7-AS1, MYLK3, CENPT, SMAD9, ADGRE1, GATA4, ERBB2, NBEAL2, TMEM147-AS1, TAGLN2, TNPO1, SI, TMEM223, USP49, AP4M1, OPRM1, OR3A1, PRR16, THAP7, ARIH2, TRIM2, NSUN5, SLC11A1, NFATC2IP,
H2BC11, MUSK, GPR39, C17orf75, FLVCR2, TCIRG1, NUBP2, SLC4A2, TSPAN2, GCNT2, DDX19A, SULT1E1, DYNC2I1, ZNF343, LIMCH1, HCRTR1, ART3, REPIN1, HSPG2, CLEC16A, SNX13, PSORS1C1, MCM5, HIRA, BLVRB,
CD3G, PKM, TRPC5, ROGDI, ONECUT2, VPS37B, CLASRP, ARL15, SGSM3, UCKL1, ZNF177, EYA4, BGN, SPEG, ANTXR1, DTX2, VHL, BUB3, DGCR8, CALML5, FAHD2A, AGBL3, SIN3B, PCDHGA3, CATSPERG

Decreased expression (199):
MSRA, FMO1, BBOX1, SERPINB10, SLC22A6, SLC17A3, SLC13A3, KIF5A, NPHS2, RGL1, TRAPPC6A, HLA-DOB, PTGER4, PIK3CG, RBBP8, STOM, STX3, CDH3, DPYS, DEFB1, CUBN, BHMT2, SERPINI1, GBA3, AFF2,
PTH1R, TMEM176B, ZNF835, KCNE4, CFAP70, P2RX1, HSPA2, ZNF165, RAP2B, SEM1, GHITM, CLDN10, TRH, SLCO4C1, CDK14, SLC2A9, CNNM2, RPL11, PPP2R2A, PTGS1, BTK, HAO2, BTN2A3P, MS4A3, PRDM1,
RTF2, HSPH1, NINJ2, GLYAT, ZNF124, CPA3, SPP1, PLCG2, LAX1, EGFL6, SLC17A1, SLC7A8, TXNRD1, TMEM176A, AQP1, CD38, P2RY14, HLA-DRB1, FOLR2, AIFM1, AK5, LAT2, MMP8, NPY1R, TP53TG1,
CCNG1, SVEP1, YES1, KCNAB2, PGR, FMO2, AOC1, RAB38, KCNJ15, FTCD, RBM19, DERL1, CH25H, FGF9, SPINT1, MFF, SLAMF8, BLK, FUZ, CAPN3, EAF2, ADCYAP1, PPP1R16B, GAREM1, PIM2,
ADGRA3, REN, FMO4, PLEKHO2, TEC, PTGER3, OR2S2, MAN2B2, IL33R, SPATS2L, RNF4, ACAT1, STRN, DPM1, MANF, XPNPEP2, NDUFA1, SPDEF, PPP2CA, LGMN, TRPV5, KCNMB4, TNFRSF17, DNAJB9, COQ10B,
WIPI1, CARD8, SNIP1, VAMP8, AMFR, AREG, CD53, RPL35A, MYO16, LMO2, HSPA1A, UFL1, PIP4K2A, CASR, CSF3, TSHB, GOLPH3L, USP14, KCNMB3, PHTF1, STAM, EHD4, HSP90AB1, SEMA4A, ARHGAP24,
CDC37L1, SPON1, BAG3, PEBP1, GAD2, DNAJC3, THNSL2, RPL26, TRIM66, SELENOP, MXD1, ASRGL1, DTX4, PRDX4, OLA1, ATP6V0A2, SLC22A2, CXCL12, FZD4, GUCY1B1, CCNG2, GFRA3, ATP6V1G1, TGS1, CHD7,
ASPA, ARPC2, RAB32, PLEK, BCL2L2, ENPEP, HEY2, USP8, MRPL44, CLCN6, TINAGL1, PAMR1, ASAH1, SLC6A13, CALB2, EPHA4, AMPH, SLC9A6, GH2, SLC35D2, ZER1, SAT1, PCDH17, RFX3

Gene set: BRD-K67950754
